Organism: Mus musculus
Source: KnockTF
Method: differential expression after knockdown or knockout of a transcription factor or cofactor; direction is not given

Most changed genes, in the source's order (500):
Ccdc85a, Rspo4, Mtcl3, Fkbp6, Sall1, Chrdl1, Slc6a17, Serpinb9e, Srpx, Mchr1, Atp1a3, Vax2, Lipo1, H19, Nefl, AI504432, Pcdh9, Vmn2r79, Tac1, Serpinb9g, Selp, Cend1, Slitrk5, Smyd1, Oprk1,
Igf2bp1, Pglyrp3, Fcna, Dtna, Frem1, Mal, Wasf3, Ildr2, Tmem178, Arhgap9, Dbx2, Col14a1, Igsf11, Adam7, Serpina3m, Oasl1, Clec4d, Dach2, Fgf14, Fam78b, Atp6v1b1, AI467606, Ptchd4, H2-M9, C1qtnf7,
Nlrp5-ps, Gabrb3, Lce1g, Oas1g, Ndn, Slc36a2, Dio3, Lpl, Tbx20, Cd33, Slpi, E030030I06Rik, 4933402J15Rik, 1700048O20Rik, Cd53, Nell2, Limch1, Gpr149, Serpina3h, Lin7a, Prkcb, A230070E04Rik, Ceacam19, S100a16, Sox11,
Mirg, Sprr2e, 1810062G17Rik, Inmt, Mcpt8, Kcnj2, Map10, Uty, Kdm5d, Tnfsf15, Ddx3y, H2-T25, Cadps, Ccl5, Prlr, Prrg3, Igf2, Mx1, Meg3, Popdc3, Gm14137, Slco4a1, Ap3b2, Pcdhga11, AI593442,
Cldn11, Nefm, Sox2, Itgbl1, Eif2s3y, Tnfsf10, Nol4, Gm12250, Dio3os, Vstm2a, Sntg1, Ugt2b35, Oas1a, Prmt8, Heph, Clec4e, Akr1c18, F5, Runx3, Gm8369, 4833427F10Rik, Hp, Slco5a1, Ppp1r36dn, Fmod,
Nr5a2, Grem2, Pdzrn4, Cd300lb, Nudt11, Vax2os, Serpinb9f, Dok5, Ifi27l2a, Cd40, Fgd3, Ctf1, Rian, Synpr, Ark2c, Ccr1, Msln, 1700012B09Rik, Epha3, Ifitm1, F7, Prkcq, Cd55, Islr, Col25a1,
Csf3, Tlr7, Agbl2, Meig1, 4930486L24Rik, Sprr2g, Hsf3, Serpinb3b, Tspan18, Slc9a2, A530016L24Rik, Nid2, Fosb, Nudt10, Siglecl2, Pcdhgb1, Spn-ps, Hs3st1, Afp, Skint5, Tm4sf19, Prl8a9, Mgp, AF357359, Dnajc22,
Mx2, Sulf1, 3110039M20Rik, Cox6b2, Spib, Nes, Tmem108, Ptprq, Pcdhgb4, Aass, Tox, Phf11b, Gm16701, Megf6, Cadm1, Rsad2, Srsf12, Ugt2b34, Ifit1, Rnf183, Pcolce2, Kazn, Gc, Dscam, Postn,
Ms4a4d, Rtl1, AW551984, Ush2a, Pde6h, H2-DMb2, Kank4, Tfec, Skint6, Lingo2, Csmd1, Crct1, S100a8, Gdf5, Rspo2, Cntnap2, Abcg1, Adora1, Wnt10b, Glp1r, Lgr6, Opcml, Trf, Itgb7, Tbx15,
Adcy2, Camkv, Lin28b, E330011O21Rik, Kcnk12, Pde6b, Atp8a1, Acp3, Nap1l2, Chrna1, Prr16, Reln, 1600014C23Rik, C4b, Zfp951, Gprasp2, Wnt16, Ly9, Pcdhgb6, Cxcl10, Sack1a, Adora2a, Hs3st3a1, Ms4a4c, Mctp1,
Ugt2b5, Nat8, Kbtbd11, Rbp1, Cmpk2, Ido1, Tshz2, Ncf4, Fgfr2, Plekha7, Col6a2, Lmx1a, Cd8b1, Ptger3, Lbp, Dpt, Aldoc, Rassf10, Lmtk3, Grid1, Gzme, Ermap, Egr4, Zcchc18, Nox3,
Ptprv, Satb1, Cytip, Tfap2b, Gabra1, Gimap6, Ntng1, Bmp4, Npas2, H2-Oa, Ache, Adcy7, Myoz1, Aldh1l1, Ctla2b, Fos, Pcdhac2, Pcdhb2, Fam167a, Mgam, Pknox2, Gm19619, Serpina3n, Tbx2, Gm867,
Trim38, Sprr2k, Ifi44, Entrep2, Bend5, Hephl1, Syt16, Rad51ap2, Ticam2, Mir125b-1, Gldn, Igfbp2, Fes, Col11a1, Batf3, Nppc, Ccdc8, Pcdh17, Slc43a1, AW011738, Ddx60, Hecw1, Zap70, Cel, Cpne4,
Oas2, Fam131c, 3425401B19Rik, F11r, Fmo1, Rgs6, Nkain4, Arhgef37, Ifit3, Nlrp1b, Sp5, Lipn, Dlk1, Snhg11, Adamtsl1, Serpinb2, Col19a1, 1700028E10Rik, Prss3b, Crabp1, Rnf182, Unc5c, Cntnap4, Ccl20, Gm11351,
Vmn2r13, Glt1d1, Cldn3, Kctd14, Tenm1, Usp18, Dock8, Ccdc177, Snap25, Cdo1, Sp140l2, Ces1g, Ptprt, Plac8, Cimap1d, Lect2, Ltf, Pde5a, A4gnt, Ube2ql1, Rph3a, Vmn2r29, Mmp12, Gm17769, Hs3st5,
Card11, Fgf23, Csf2rb, Mcf2l, Cxcl12, Gm6682, Or6c69b, Htr1d, Rnf152, Ptpn18, Ppfia2, Trhde, Mir377, Gm20554, Cck, Serpinb9b, Mfap2, Prl2c3, Zfp612, Isg15, Zfp879, Tcap, Gm4952, Slc5a9, Grm5,
Trpc5, Zfp811, Cables1, Mfap3l, Zfp882, Col6a6, Sox7, Arhgap15, Kcnt2, Paqr9, Dlx4, Slc1a6, Trim30d, Vwa5b2, Usp17le, Areg, Ankrd53, Btn1a1, Vsnl1, Syt17, Pgr, Pdgfb, Ankrd33b, Ahrr, Gpr55,
Unc5a, Gjb4, Tmem132c, Klra3, Pdlim3, Cited4, Pld4, Gm11110, Ldb2, Rnf180, Isl1, Tnnt1, Ablim3, Htr1b, Or6c213, Spata20, Grap2, Lyl1, Vstm2b, Tm6sf1, Mgmt, Or10ad1c, Cntfr, Gstk1, Tchh,
Btnl2, Fstl5, 4930447N08Rik, Akap3, Syngr4, Myo5b, Cyp1a1, Cngb1, Padi2, Col6a1, Cmah, Klra5, Chrna7, Ablim2, Cntn1, Csn3, Peg12, Cd200r1, Tmprss11e, Pik3c2b, Tnr, Nts, Gm4961, Tmprss11f, Rspo3,
Prl7a1, Cryba4, Iigp1c, Sp110, Cpz, Ptn, Cxcl9, Cdh22, Mical1, Cyp2ab1, Dynap, Was, Rasl11a, Il13ra2, Prl6a1, Ptx3, Gbp5, Aldh1a3, Crisp2, Slfn8, Atp13a4, Dmrt2, Grm7, Oas3, BC006965

Perturbed factor: Kmt2d (DataSet_11_250)
